Organism: Rattus norvegicus
Source: Enrichr library Drug Perturbations from GEO 2014
Set type: genes differentially expressed after treatment with a drug or compound
Resource: http://www.ncbi.nlm.nih.gov/geo/

Up-regulated or higher (150):
1700063H04RIK, 2410127L17RIK, 2900097C17RIK, 6720489N17RIK, Abca4, ABCC5-AS1, Acsm5, Adam7, Adcy2, Alox5ap, Ap2a2, Atp11b, Atp1b2, Bckdha, FLJ14107, Bmp3, C230035I16RIK, Cacna1a, Cavin3, Cbfb, Ccdc146, Ccl20, Ccl5, Cd14, Cdca4,
Cep19, CG6347, Ciao2a, Ciapin1, Cic, Cnih2, COL21A1, Coro1b, Cpne9, Crlf2, Cxcl9, Cxcr2, CYP2A5, Dclre1b, Dcxr, Dmc1, Dnah14, Doc2g, DPPA5A, Dusp7, Ebf2, Edem2, Efnb3, Etv4, Fgd4,
Flrt2, GLT28D2, GM12474, Gpc1, Gphn, Hand1, Hax1, Hcar1, Hmgcl, Hmx2, Hoxd1, Htr3b, Ifi27l2a, Igfals, Igkc, Irf7, Itgb8, Klf3, Klk6, Klrg1, Krt8, Lgi4, Rps2-ps44, LOC100133207, LOC100134361,
LOC100506217, LOC100912446, Nid2-ps16, LOC432958, LOC728868, Lonp1, Lpcat4, Ly6e, Ifgga2l1, Mier1, Mrpl13, Mx1, Nhsl1, Nlgn2, Nmnat3, Npat, Nppc, Nudcd3, OLFR1243, Or1f32, Pacsin3, Pam, Phyhd1, Pilrb1, Plekhg1,
Ppa1, Psme2, Rab12, Racgap1, Ramp3, Rbm22, Rbm34, 6430548M08Rikl, C12ORF52, Rp9, Rpl3, Rps7, Rt1-ec2, Rtp4, RV0139, Septin10, Sf3b1, Shoc2, Sirt6, Slc22a15, Slc25a48, LINC00493, Smo, Smox, Snrpc,
Sntb1, Socs4, Sod2, Sowaha, Sra1, Srrd, Sspn, St6galnac6, Tab2, Taok3, Tcea2, Timm22, Timp4, Tma7, Tmem176a, Tmem39a, Tmem50b, Tmem97, Tyms, Vezf1, Zbtb4, Zdhhc12, Zfp655, LOC100909998, Znrd2

Set: nicotine rattus norvegicus gpl2896 gse13311 chdir
Study: GSE13311
